Organism: Homo sapiens
Source: Enrichr library LINCS L1000 Chem Pert
Set type: genes differentially expressed after treatment with a drug or compound
Resource: https://clue.io/

Up-regulated or higher (42):
- SFRP1 (secreted frizzled related protein 1)
- DLD (dihydrolipoamide dehydrogenase)
- MARS1 (methionyl-tRNA synthetase 1)
- KHSRP (KH-type splicing regulatory protein)
- INTS9 (integrator complex subunit 9)
- EPHX2 (epoxide hydrolase 2)
- PATJ (PATJ crumbs cell polarity complex component)
- CAD (carbamoyl-phosphate synthetase 2, aspartate transcarbamylase, and dihydroorotase)
- PLPBP (pyridoxal phosphate binding protein)
- PTMA (prothymosin alpha)
- ATP6V0A1 (ATPase H+ transporting V0 subunit a1)
- DKFZP434A062 (uncharacterized LOC26102)
- GTPBP8 (GTP binding protein 8)
- UCP3 (uncoupling protein 3)
- BICD2 (BICD cargo adaptor 2)
- IDS (iduronate 2-sulfatase)
- MSX1 (msh homeobox 1)
- CSK (C-terminal Src kinase)
- CAPN10 (calpain 10)
- MPP3 (MAGUK p55 scaffold protein 3)
- CTSE (cathepsin E)
- KNG1 (kininogen 1)
- FGF8 (fibroblast growth factor 8)
- FERMT2 (FERM domain containing kindlin 2)
- CACYBP (calcyclin binding protein)
- KIF15 (kinesin family member 15)
- TBC1D1 (TBC1 domain family member 1)
- GABPB1 (GA binding protein transcription factor subunit beta 1)
- MDN1 (midasin AAA ATPase 1)
- ATF2 (activating transcription factor 2)
- PRPF18 (pre-mRNA processing factor 18)
- CCND2 (cyclin D2)
- NRXN2 (neurexin 2)
- POU3F1 (POU class 3 homeobox 1)
- SULT1E1 (sulfotransferase family 1E member 1)
- BRD3OS (BRD3 opposite strand)
- KDM4B (lysine demethylase 4B)
- CDH3 (cadherin 3)
- IL16 (interleukin 16)
- DNMT1 (DNA methyltransferase 1)
- ZWINT (ZW10 interacting kinetochore protein)
- COCH (cochlin)

Down-regulated or lower (31):
ARRB2, PRB1, BLK, PUM2, NTRK2, DNASE1L1, NOP14-AS1, ADSS2, CACNA1I, ADRB3, CHKA, CRB1, GAS2, RETREG2, ATXN7L1, HADHB, DAXX, DHRS2, AURKA, ABHD2, CYB5B, GABRA4, AKR1C1, CAPRIN2, CIB2,
SMC3, BCL10, ARL2BP, RAI14, ATP6V0A2, BOP1

Gene set: CPC020 HT29 6H-minoxidil-10.0
